# BRD-K73831546

Organism: Homo sapiens
Source: Harmonizome dataset LINCS L1000 CMAP Chemical Perturbation Consensus Signatures
Set type: small molecule perturbation
Association: gene-small molecule associations by differential expression of gene following small molecule perturbation
Measurement: gene expression by L1000 assay

Increased expression (188):
BMP1, HNRNPDL, PTBP1, FAM222B, PLCG1, KHDRBS1, DDX42, TCF3, U2AF2, CS, TGFBR3, DTX3, FLNB, EIF5B, TNFRSF1A, SON, ALDH18A1, CHERP, CTDSP2, PLCE1, NCOR2, PIEZO1, HNRNPD, RHOF, UBAP2L,
ANKLE2, NUP188, METTL13, ME3, PHLDB1, MYO1E, ADCY6, GSTM2, STAU1, CHAF1B, SEPTIN11, GNG5, XPO6, CARMIL1, PPRC1, NINL, EEIG1, INF2, GJC1, PWP2, GLI1, RUFY1, SOX4, TCF25, PRKDC,
DIDO1, PMEPA1, EEF1AKMT3, TEX261, RTN4, PGD, ENTREP3, CUX1, GYG2, TUBB2A, S100A3, ZDHHC18, HNRNPF, TTLL3, SCMH1, EVL, LMNB2, NCK2, PSMD11, PRDX6, RPS26, PDCD6IP, TRPC4AP, SRSF5, NUCLEOLIN,
PLTP, ITSN1, THOC2, CCL22, BICRA, SETD1A, ABHD4, SYNRG, PLEC, NYX, NAGLU, RHBDF1, ANXA11, NOP56, HNRNPU, GALNT12, SEPTIN8, NCAPH, NPHP4, MRC2, KMT2D, GMPS, SNRNP200, CTDSPL, DDR1,
APOL2, DAPK1, LPCAT3, LRP1, BAZ1B, OBSL1, IMPDH2, ABCC1, ELAVL1, KPNB1, RBMS1, MTNAP1, MDFIC, NR3C1, XRCC5, MYO1D, GRK1, FAM120A, ANKFY1, SLC19A1, IRF5, SYNE2, HKDC1, GSTP1, RDH5,
CCL17, PABPC3, PRRC2C, ABI2, FHL3, AIRE, LEP, ZNF384, LAMB1, SGK2, RPN2, BCR, U2SURP, CSGALNACT1, HNRNPR, HNRNPAB, GORASP2, CHST3, TNFRSF12A, HDAC11, SLC25A6, SLC26A10P, WNK1, DCTN2, CDK4,
EIF4B, XPC, PPIEL, TAS2R13, TPR, UCHL1, INTS5, CTPS2, OR7E14P, PLCD1, WDR6, TRAM2, DIRAS3, LRBA, WWTR1, ITGB3, RAPSN, ANP32B, TFG, TCOF1, BMP8A, DDX21, RRP1B, TMEM43, ROM1,
RECQL5, KMT2A, WDR4, DHX30, YLPM1, PAPPA, MYO5C, EIF6, ATF7IP2, NLRX1, TPH1, ZNF783, ALOX15

Decreased expression (213):
MTMR6 TFR2 C5 CD19 MEST TMEM183A ADH1A AGTR1 SLC34A1 CD69 CFHR2 SLCO1B1 SLC2A2 ITIH3 APCS GATM SERPINC1 SMPX TDO2 PLG C8G HAO1 SPARCL1 MBL2 ITIH1
RPH3A PRR15L ADRB2 ACSL4 APOB FBXO28 BAAT CRP SAP18 RNASEH2B SCGB2A2 AMBP SAMSN1 AOX1 FAIM2 KCNJ12 ZBTB18 ABCB4 GPR18 ARG1 CASQ2 HPX RTN2 SCGB1D2 PDLIM3
AKR1C4 ATP10D HSD17B6 DPYS ITIH2 KNG1 RBFOX1 ISL1 AHSG C8A VPS45 F9 F13B PRKAB2 KLKB1 CYP2E1 TES SMPDL3A CD48 NRG1 COMMD8 HPR FUT1 CPB2 MRPL48
MMP10 GOT1 C1orf105 PHACTR1 PTTG3P SIRT5 COMMD3 SCGB2A1 ANGPTL3 MKKS FGL2 SUPV3L1 MRPS22 PTPN22 NUP58 IRF9 SLC6A1 AGXT TFAP2A TIPRL F3 MARCHF1 ITGA8 P2RX7 OTC
DNASE1L3 MYH3 CXCL13 SKP1 SERPINB7 EVI2A GK3 SUPT3H ACTR6 STX8 LECT2 CHAC1 CNPY3 REEP1 AZI2 RBM8A C4BPB C6 PAH SERPINA7 SIRT4 MAT1A APOA2 DIO1 UFM1
RCAN2 GYG1 PCP4 EFHD1 ASGR1 UGT2B4 DNAJB14 DCHS1 C10orf88 G6PC1 SYBU C2 GNG3 MYOT PIK3C2G APOC3 CDK8 CERT1 CACNA1A SERPINB2 ORM1 C4BPA F2 APOBEC3G HGF
PLEKHO1 RIMS2 CASP1 SNAP91 IRAG2 ARK2N PRM1 TIMM17A PROS1 NRIP3 MYBPC2 SRD5A1 HABP2 C9 CYB5R1 STK17B MICU2 XYLT1 PDE5A PID1 MYO1F CLU PROX1 VNN1 MYNN
GLRX2 FGL1 AADAC CFHR4 SGK1 NCF4 LUM MAP3K20 ITIH4 VTN ZCCHC10 KRT23 SERPINF1 SOS2 WDR70 OARD1 MMP1 TSN TLR5 BIRC2 EAF2 PTPRT PCDH7 BANK1 PRUNE2
IL24 UPB1 AHR ARB2A COL6A3 NEK1 CHORDC1 CPN2 C9orf78 MGMT CDH18 MRM3 EXOSC8
